Organism: Homo sapiens
Source: Enrichr library LINCS L1000 Chem Pert
Set type: genes differentially expressed after treatment with a drug or compound
Resource: https://clue.io/

Up-regulated or higher (163):
SCGB2A1, LGALS8, NPR3, COL9A2, SAT1, VNN1, HOOK2, NOP53, GOLGA8H, SH3YL1, IGBP1, CDKN1C, DALRD3, CDK5RAP3, ANGPT1, NT5E, SERPINE1, PYCARD, HLA-DPA1, CTSD, SLC1A1, BHLHE41, GALC, SLC67A1, TRIM44,
INHBA, MAP7, MVP, ERBB2, LXN, NEAT1, GPNMB, CD44, FXR1, GPX1, TM4SF1, CCN1, MAFF, LAMC2, PLK2, PILRB, BAZ2B, LGR5, GAS6, PLCB4, GOLGA8A, PTGS2, SPINT2, CDC42EP3, KRT18,
IFITM1, METRN, LETMD1, CCNG2, SLC25A6, CD55, CEACAM6, MFAP5, KRT7, GSDMB, LGALS3, NET1, DAPK1, FOLR1, PRSS23, SLC27A2, ANXA3, AGR2, THBS1, LEPR, MET, SMAD3, NISCH, CRIP1, ATP9A,
TIMP3, NR1D2, SNX1, AMIGO2, HMGA2, EFNA1, FZD7, EGFR, CCN2, EPCAM, CRTAP, GOLGA8B, CDK19, JMJD1C, ZSCAN18, CYBRD1, TFPI2, NKG7, DUSP4, HOXA5, ARID5B, VCL, MXRA7, IRS2, H2BC5,
CAPN2, CBLB, SERINC1, GADD45B, TPP1, PLIN2, TSPAN4, IFI6, USP34, TFF1, H2AC6, LMCD1, EIF4B, COMP, RND3, HSD17B8, PLAAT3, ADGRG6, MAGED2, H2BC8, KLHL24, VTCN1, HSD17B11, KRT19, IGFBP7,
CRIM1, TXNIP, TRAPPC6A, HLA-DRA, RNASET2, SQSTM1, DSP, AREG, CSGALNACT1, ATP10A, EMP1, CIRBP, DENND2D, CYTL1, LY75, CDKN1B, HPGD, MYO5C, AMOTL2, ALDH1A1, LONP2, ST6GALNAC2, DHRS3, ALDH5A1, MYOF,
PROM1, PPFIBP2, TSPAN1, TNFRSF21, TFAP2A, TUG1, H1-2, SCGB1D2, P4HTM, SNHG32, HLA-E, NFIB, CEP57

Down-regulated or lower (95):
CALML3 DBI PRKAR2B MCM3 GAL AFP MYBL2 FAM162A CA12 ELANE BNIP3 PRKD3 S100A9 RHOH MRTO4 ACOT7 CDC6 FGB HP SPC25 ELOVL6 LPL CD9 GBP1 SPTSSA
CYB5A POLR3K NRGN GINS1 TUBB2A FEN1 CXCL13 POLE2 DLEU1 VRK1 CXCR4 CBS TUBG1 CDK2 PGK1 TMEM158 PLAT CDC25A INSIG1 UCHL1 CA2 TFDP1 EREG AK4 FADS2
MREG BAZ1A SKP2 TF MELK HSPA14 RAD54B RIMS3 ICMT CCNE2 PPP1R3C DHCR24 MCM5 GINS2 MCM4 RRM2 S100A10 FKBP14 PKIA CDC7 EGLN3 MCUB NDC1 CSTA MSRB1
ANP32E MCM10 CNN3 PLOD2 FADS1 RFC3 ORC1 HAL NT5DC2 S100A7 SRM DBF4 BEX1 PBK MLLT11 ID1 HK2 FABP5 TMEM97 LMNB1

Gene list: LJP006 PC3 24H-OSI-027-10
